Organism: Homo sapiens
Source: DSigDB
Evidence: expression signature from Connectivity Map microarrays

Down in MCF7 cells (3):
- CFDP1 (chromatin remodeling protein CFDP1)
- GNL3L (G protein nucleolar 3 like)
- ZNF652 (zinc finger protein 652)

Up in MCF7 cells (1):
SLC35E2A

Down in PC3 cells (745):
AAK1, AARS1, ABCF2, ABCG4, ABHD11, ABRAXAS2, ACAN, ACBD3, ACP1, ACTR2, ADD3, ADGRL1, ADIPOR2, ADM, ADNP, ADRB2, AGPAT3, AIF1, AK2, AKR1C1, ALDH1B1, ALDH3B1, ALG6, AMOTL2, ANKRD26,
AP5S1, AP5Z1, APIP, APPBP2, ARAF, ARB2A, ARFIP2, ARHGAP17, ARL4C, ARL6IP1, ARL8B, ARPC4, ASAH1, ASB6, ASNS, ASXL1, ATF1, ATG101, ATP5ME, ATP6V1C1, ATP9A, ATXN10, AURKB, B2M, B3GALNT1,
BAG1, BAG5, BAZ2B, BEX1, BID, BLM, BLVRA, BRD3, BRD9, BRF2, BUB3, BZW2, C11orf24, C1D, C1orf115, C1orf50, C2CD2L, C5orf15, CACTIN, CALR, CANX, CAP1, CCNA2, CCNF, CD164,
CD40, CD82, CD99, CDC23, CDC42EP4, CDC7, CDCA8, CDH1, CDH17, CDK2AP2, CDK5RAP1, CDKN1B, CDKN1C, CDKN2C, CELSR2, CEP15, CEP57, CEPT1, CERS6, CHD3, CHIC2, CHMP3, CHRNB2, CHST7, CHSY1,
CHTOP, CIRBP, CISH, CIT, CLCN3, CLDN3, CLK3, CNIH1, CNOT3, CNOT8, CNTNAP1, COG8, COL5A2, COQ2, COQ4, CORO1B, COX16, CPNE3, CREBL2, CRNKL1, CRYZ, CSNK1A1, CSNK1D, CSNK1G2, CSNK2A1,
CSRP2, CST3, CTBP2, CTDNEP1, CTR9, CTTN, CUL2, CUTA, CXCL1, CXCL8, CYBA, CZIB, DAD1, DCAF11, DCK, DCPH1, DCTPP1, DDX11, DDX18, DDX19A, DDX19B, DDX21, DDX24, DERA, DEXI,
DHCR7, DIMT1, DLAT, DLG1, DLG3, DNAJA3, DNAJC16, DNAJC8, DNPH1, DOCK4, DPY19L1, DTNA, DUSP11, DUSP22, DXO, DYNC1I1, DYNC1LI2, ECHDC1, ECI2, EDEM1, EFCAB14, EFNA3, EHD4, EID1, EIF1AX,
EIF5, ELN, ENTPD6, ENTR1, EP400, EPB41L4B, ERCC8, ERLIN2, ERMP1, ESYT1, ETNK2, ETV5, EXT2, EZR, F8A1, F8A2, F8A3, FADS1, FAF1, FAM111A, FAM216A, FAM86B1, FAM86B2, FAM86C1P, FAM86DP,
FAM86FP, FANCG, FAR2, FASN, FBXO21, FBXO42, FBXO7, FGR, FLJ42627, FNBP4, FNIP1, FNTA, FOXO3, FRYL, FST, FTSJ1, FXN, GABARAP, GABRG2, GADD45B, GAL, GALNT1, GALNT7, GCA, GCH1,
GCN1, GIGYF2, GINS2, GJA9, GJA9-MYCBP, GLG1, GMFB, GNA11, GNAS, GNB3, GOLGA7, GORASP2, GPN3, GRAMD2B, GRHL2, GSAP, GSDME, GSTZ1, GTF3C1, GTF3C2, GTPBP8, GULP1, H1-10, H1-2, HADHB,
HARS2, HBEGF, HBP1, HEATR1, HECTD4, HFE, HGH1, HINT1, HLA-C, HMGB2, HMGB3, HMGCR, HMGN3, HMGN4, HMGXB4, HNRNPA3, HNRNPDL, HOMER3, HOXA10, HOXC11, HS2ST1, HSBP1, HSDL2, HSPA1A, HSPA1B,
ICA1, IDE, IER3IP1, IFI16, IFNGR1, INO80D, INSR, INTS3, IP6K2, IPO13, IPO5, IPO7, IPO9, IRF6, IRS2, ITGAE, ITGB1, ITM2C, ITPR3, JAK1, KCNMA1, KDELR3, KDM3A, KDM5B, KHDC4,
KIAA0513, KIF15, KIF1B, KLHDC10, KLHDC2, KLHL18, KLK12, KNOP1, KPNA3, KRAS, LANCL1, LARP4B, LASP1, LEPROT, LEPROTL1, LGALS8, LHFPL2, LIPT1, LMBRD1, LOC100505650, LOC729966, LRP8, LYPD1, LYPLA2, LYRM1,
M6PR, MAD2L1BP, MAFF, MAGT1, MALT1, MAP3K14, MAP7D1, MAPK1IP1L, MARCHF7, MAST2, MAT2B, MAU2, MAX, MBD2, MCAM, ME2, MED13, MED17, MED8, MEN1, METTL1, MFAP3, MFF, MGAT2, MICB,
MIPEP, MIR1178, MIR1908, MIR4745, MLH1, MLST8, MLXIP, MON2, MPV17, MPZL2, MREG, MRPS17, MRTFB, MSH2, MTCL1, MTDH, MTMR1, MTMR2, MTMR9, MTO1, MTRR, MUL1, MXRA8, MYCBP, MYCBP2,
MYH10, MYO1E, MYO9A, NAA15, NAA60, NAB1, NAMPT, NAV3, NBAS, NBN, NBPF10, NBPF11, NBPF12, NBPF15, NBPF7P, NBPF8, NBPF9, NDC1, NDE1, NDRG3, NDUFA6, NDUFS7, NECTIN2, NELFB, NETO2,
NFAT5, NFATC1, NFIB, NFS1, NKX3-1, NMB, NOC2L, NOLC1, NPC2, NPEPPS, NPM1, NRAS, NREP, NRGN, NRIP1, NRSN2, NSD3, NSFL1C, NSUN5, NTAQ1, NUCKS1, NUDT21, NUFIP1, NUP107, NUP214,
NXT1, OAS1, OGFOD3, OGFR, OGFRL1, OR10H1, OTULINL, OVOL2, OXTR, P4HA1, PAGR1, PAIP1, PAK2, PALM, PBRM1, PCBP2, PCNX4, PDCD6IP, PDE4C, PDE6D, PDF, PDGFB, PDLIM5, PDXK, PEA15,
PEX11A, PGK1, PHF20, PHGDH, PI4K2A, PIAS3, PIGF, PIK3C2B, PIP4K2A, PLAUR, PLEKHA6, PLS1, PLSCR3, PMS2, PMS2CL, PNO1, PNP, POGLUT1, POLR2A, POLR2E, POLR2G, POLR2H, POLR2J, POMGNT1, PPARD,
PPARG, PPAT, PPIH, PPM1B, PPP1CC, PPP1R13L, PPP2CB, PPP3CA, PPP3CB, PRKCSH, PRMT1, PRMT3, PRORP, PRPS2, PRR14, PRR3, PSEN1, PSMA6, PTBP1, PTK2, PTPN11, PTPRO, PUDP, PUF60, PUM3,
PURA, QTRT1, RAB14, RAB22A, RAB2A, RAB5B, RAC1, RAD9A, RALBP1, RANBP1, RANBP2, RANBP6, RAP2B, RAPGEF6, RBBP4, RBCK1, RBFOX2, RBM14, RBM19, RBM4B, RCC1L, RDX, REEP5, RELN, RETREG3,
RHEB, RHEX, RIN2, RING1, RMI1, RNASEH1, RNASEH2B, RNF103, RNF103-CHMP3, RNF216, RNGTT, RNMT, RO60, RPL14, RPLP0, RPP30, RSRC2, RUVBL2, RYBP, SACS, SALL2, SAP30BP, SARAF, SARS2, SART3,
SAT1, SCAF8, SCAMP2, SCNN1A, SCP2, SDC1, SEC22B, SEC23A, SEC23IP, SEC31A, SEC63, SECISBP2L, SELENOT, SEMA4F, SEPTIN2, SERPINB1, SET, SETD4, SF3A1, SF3B1, SGCE, SGSH, SHLD2, SHROOM2, SIM2,
SINHCAF, SIVA1, SKP1, SLC16A2, SLC19A1, SLC1A4, SLC25A11, SLC2A9, SLC35E1, SLC35E3, SLC38A10, SLC39A14, SLC39A9, SLC4A3, SLC7A1, SLC8A2, SLC9A1, SMAD2, SMARCA1, SMARCD1, SMC5, SMCHD1, SNAPC5, SNRNP25, SNRNP70,
SNX4, SNX5, SOCS5, SON, SOX13, SOX9, SPATA2, SPATS2L, SPEN, SPG21, SRP54, SRP9, SRPRA, SRRM1, SRSF1, SRSF10, SRSF6, SRSF7, SSPN, SSR1, SSRP1, SSX2IP, STAG2, STARD7, STAT1,
STK38L, STMN1, STX10, STX12, STX3, STX6, SUN2, SUOX, SUPT4H1, SYNCRIP, SYNJ2BP-COX16, TACC2, TAX1BP1, TBC1D22A, TBC1D5, TBL1X, TBPL1, TCEA1, TCF4, TEFM, TENT5A, TFAM, TFB2M, TFDP2, TFG,
TFPI2, TGOLN2, THAP12, THBS1, TIA1, TIMM22, TM2D3, TMED10, TMED5, TMEM140, TMEM168, TMEM183A, TMEM183BP, TMEM184B, TMEM223, TMEM256-PLSCR3, TMEM51, TMX4, TNIK, TOB1, TPD52, TRA2B, TRAPPC14, TRAPPC3, TRBC1,
TRIL, TRIM25, TRIM27, TRIP13, TRMT1, TRPM2, TSFM, TSKU, TSN, TSPAN6, TTI2, TUBB, TULP3, TXNDC15, TXNDC9, UBAP2, UBAP2L, UBE2D2, UBE2D3, UBE2D4, UBE2I, UBOX5, UBR2, UBR4, UBR5,
UCP2, UGCG, UGP2, UTP14C, UTP25, VAMP4, VDAC1, VPS41, VPS72, VRK2, WARS1, WAS, WASL, WDR37, WDR48, WIPF2, WNT6, WRAP53, WT1, XRCC5, YIPF5, YME1L1, YWHAB, YWHAQ, ZBTB11,
ZBTB18, ZBTB44, ZC3H4, ZDHHC4, ZDHHC7, ZFC3H1, ZMYM4, ZNF217, ZNF250, ZNF26, ZNF277, ZNF282, ZNF532, ZNF536, ZNF593, ZNF692, ZNF93, ZSCAN32, ZWILCH, ZZEF1

Up in PC3 cells (1316):
AADAC, ABCA2, ABCA7, ABCA8, ABCB1, ABCB11, ABCB4, ABCB6, ABCC8, ABCC9, ABCD4, ABO, ABR, ACADS, ACE, ACE2, ACHE, ACKR5, ACSL5, ACSL6, ACTL6B, ADAM22, ADAMDEC1, ADAMTS12, ADAMTS13,
ADAMTS20, ADAMTS6, ADAMTSL4, ADARB2, ADAT1, ADCK2, ADCY1, ADD1, ADGRG2, ADH6, ADH7, ADORA1, ADORA3, AEBP1, AFDN, AFDN-DT, AFF2, AFP, AGER, AGFG2, AGO4, AGTPBP1, AHCTF1, AHSG, AK2,
AKAP13, AKR1C4, ALAD, ALB, ALDH1B1, ALDH1L1, ALDH3A1, ALDH4A1, ALDOAP2, ALK, ALPG, ALPI, ALPP, ALX4, AMACR, AMDHD2, ANGPT1, ANGPTL8, ANK3, ANKEF1, ANKLE2, ANKRD2, ANKRD36B, ANKRD53, ANOS1,
ANXA10, ANXA2P3, AOAH, AOC4P, AP1AR, AP4E1, APCS, APOA1, APOA2, APOE, APOH, APOL2, AQP7, ARHGAP19, ARHGAP25, ARHGAP26, ARHGAP44, ARHGAP6, ARHGDIA, ARHGEF15, ARHGEF38, ARHGEF4, ARK2N, ARMCX1, ARNT,
ARRB1, ASCL1, ASIC1, ASMT, ASMTL, ATF5, ATP5MC2, ATP6V0A2, ATP6V1B1, ATPAF2, ATRNL1, AURKC, AUTS2, AVL9, AVPR2, B3GALT1, B3GNT3, BBOF1, BCKDHB, BCL2L11, BCL6, BFAR, BMP1, BMP2, BMP6,
BRINP1, BRSK2, BTBD18, BTBD7, BTBD8, BTF3P11, BTK, BTN1A1, BTN3A2, BTRC, BUB1, C7, C9, CA8, CABP1, CABYR, CACNA1B, CACNA1E, CACNA2D3, CACNB1, CACNB2, CACNG3, CACNG4, CALCA, CALCB,
CALML3, CAMSAP1, CAMSAP2, CAPN3, CARD10, CASR, CATR1, CAVIN1, CBARP, CBFA2T2, CBLN1, CBX2, CCDC181, CCDC186, CCDC87, CCDC88A, CCDC93, CCKBR, CCL25, CCN3, CCN5, CCR8, CCT6B, CD101, CD14,
CD177, CD1A, CD1E, CD2, CD200, CD22, CD300A, CD36, CD37, CD79A, CD84, CDC42EP3, CDH12, CDK14, CDKAL1, CDKN2A, CDKN2B, CDSN, CEACAM1, CELA2A, CELA2B, CEMP1, CEP162, CEP164, CEP68,
CFAP44, CFB, CFH, CFTR, CHAT, CHD5, CHML, CHRNA9, CHTOP, CIITA, CLC, CLCA4, CLDN17, CLDN5, CLEC4A, CLSTN2, CMKLR1, CNIH3, CNMD, CNOT4, CNR1, CNTFR, COA1, COL13A1, COL1A2,
COL3A1, COL4A3, COL4A4, COL4A6, COL5A3, COL6A1, COPS8, COPZ2, COX6A2, COX6B1P3, CPA2, CPA3, CPLX2, CPZ, CRH, CRTAM, CRYM, CSF1, CSN2, CSNK1D, CSNK1G1, CTAG2, CTIF, CTNNA1P1, CXCL11,
CXCL13, CXCR4, CYB5R2, CYP19A1, CYP1B1, CYP2C18, CYP2J2, CYP39A1, CYP4F2, CYP7A1, CYSLTR2, DAPK2, DBP, DBT, DCLK1, DCT, DCTN1, DDX25, DDX28, DDX3X, DDX3Y, DEFA1, DEFA1B, DEFA3, DEFA6,
DELE1, DENND2B, DENND3, DENND5B, DENND6B, DES, DGCR6L, DIDO1, DIO2, DIPK2B, DLC1, DLEC1, DLG1, DLK1, DMBT1, DNAI1, DNAI2, DNAJC28, DNAJC4, DNM3, DNPH1, DNTT, DOCK2, DOK4, DOK5,
DPH1, DPH5, DSG1, DSTNP1, DSTYK, DTX2, DUSP10, DUX1, DUX3, DUX5, DYRK3, ECHDC3, EDRF1, EFNA2, EGFL6, EGFL8, EGOT, EGR1, EHD2, EHF, ELF1, ELF3, ELK1, ELL, ELN,
ELOVL2, ELP1, EMILIN1, EML4, EMX1, ENO3, ENTPD1, ENTPD2, ENTREP2, EPCIP, EPO, EPS8L1, ERCC4, ERG28, EYA3, F11, FAABTP, FAAH, FAAP24, FAIM2, FAM106A, FAM106B, FAM149B1, FAM182A, FAM182B,
FAM27B, FAM27C, FARS2, FASTKD4, FBLN5, FBRS, FBXL18, FBXL8, FBXO24, FBXO38, FBXO40, FBXW11, FCMR, FCN2, FCRL2, FEM1B, FETUB, FEZ2, FFAR2, FFAR3, FGB, FGF18, FGF22, FGF4, FGF9,
FGFR2, FGFR3, FGFR4, FILIP1L, FLJ23519, FLT3LG, FMO5, FOXB1, FOXD4, FOXD4L1, FOXF1, FOXJ3, FOXO3, FOXO3B, FOXP3, FRMPD4, FRS2, FRY, FRZB, FUBP1, FUT3, FYB1, FZR1, GAB1, GABRA5,
GABRD, GABRG3, GAD2, GAGE1, GAGE12C, GAGE12D, GAGE12E, GAGE12F, GAGE12G, GAGE12H, GAGE12I, GAGE12J, GAGE2A, GAGE2B, GAGE2C, GAGE2D, GAGE2E, GAGE3, GAGE4, GAGE5, GAGE6, GAGE7, GAGE8, GAL3ST1, GALC,
GALK2, GALNT8, GAS1, GAS7, GAS8-AS1, GATA4, GBA3, GC, GCNT2, GDF5, GDNF, GDPD3, GFM1, GFRA2, GGA2, GGT5, GHRH, GHSR, GIMAP4, GIT1, GJA3, GKN1, GLI2, GLP1R, GLYAT,
GLYR1, GM2A, GMCL1, GMFG, GNAO1, GNG3, GNG7, GNL1, GOLIM4, GOSR2, GOT2P1, GP2, GP5, GPATCH4, GPC1, GPM6B, GPR137, GPR137B, GPR63, GPR65, GPR78, GPX7, GRAP2, GRB14, GRIK2,
GRIK5, GRIN2B, GRIN2D, GRK2, GRK3, GRK4, GRM1, GRM8, GSC2, GUCY1B2, GUCY2C, GZMH, GZMK, H2AC4, H2BC3, H4C1, H4C11, H4C12, H4C13, H4C14, H4C15, H4C16, H4C2, H4C3, H4C4,
H4C5, H4C6, H4C8, H4C9, H6PD, HAAO, HABP4, HAMP, HAO1, HBZ, HCAR3, HCK, HES2, HHIPL2, HIC2, HIP1, HIPK3, HIVEP2, HKDC1, HLA-DOA, HLA-DQA1, HLA-DQA2, HLA-DQB1, HLA-DQB2, HLA-DRA,
HLA-F, HMGB3P30, HNRNPA1P31, HNRNPH1, HNRNPUL2, HNRNPUL2-BSCL2, HOXA4, HOXB3, HOXB6, HOXB7, HOXD10, HOXD9, HS1BP3, HS3ST1, HSPB3, HTR2C, HTR3A, HTR4, IAPP, IBSP, ICA1, ICOS, ICOSLG, ID4, IFNA14,
IFNA4, IFNAR1, IFNB1, IFT140, IFT22, IGF1R, IGF2-AS, IGH, IGHA1, IGHA2, IGHD, IGHG1, IGHG2, IGHG3, IGHG4, IGHM, IGHV3-23, IGHV4-31, IGK, IGKC, IGLC1, IGLJ3, IGLV1-40, IGLV1-44, IGLV1-50,
IGLV3-10, IGLV6-57, IGSF6, IKZF1, IKZF5, IL12RB2, IL17B, IL17RC, IL18R1, IL19, IL1A, IL2, IL27RA, IL36RN, IL4, IL6ST, IL9R, INHBC, INO80B, INPP5D, INPP5K, INSL3, INSL5, INSR, INTS3,
IQCK, IQSEC2, IQSEC3, IRF8, ITGA2B, ITGA4, ITGB3, ITGB5, ITPK1, ITPR1, IVD, JAKMIP2, JHY, JPH3, KALRN, KCNA2, KCNA3, KCNA6, KCNF1, KCNH2, KCNIP1, KCNJ15, KCNJ5, KCNJ8, KCNK13,
KCNN3, KDM7A, KHDC1L, KHDRBS2, KIF1C, KIF22, KIR2DL1, KIR2DL2, KIR2DL3, KIR2DL4, KIR2DL5A, KIR2DL5B, KIR2DS1, KIR3DL3, KIR3DS1, KITLG, KLF12, KLK15, KLK2, KLRD1, KMT5A, KPNA5, KRT24, KRT33A, KRTAP4-7,
LALBA, LAMA4, LAMP1, LARGE1, LARP4, LARP4B, LDHC, LEPR, LGALS13, LIFR, LILRA1, LILRA6, LILRP2, LIMD1, LINC00216, LMTK2, LMX1B, LNPEP, LOC100127972, LOC100288570, LOC100505991, LOC100506282, LOC100506403, LOC100509620, LOC100996724,
LOC100996761, LOC257152, LOC441259, LONRF3, LORICRIN, LPAR3, LPCAT4, LRFN3, LRRC37A3, LRRC37BP1, LRTM1, LST1, LTBP4, LTK, LY96, LYST, LZTS1, MAF, MAG, MAGEA1, MAGEA12, MAGEA3, MAGEA8, MAGEL2, MAGI1,
MAN2B2, MANEA, MAP1LC3C, MAP2K5, MAP3K13, MAP4K1, MARK1, MASP1, MASP2, MATN1, MAU2, MBD1, MBNL1, MBP, MCF2, MCFD2P1, MCPH1, MCTP2, MDFIC, MDM2, ME3, MED24, MEF2C, MEP1A, MEP1B,
MFAP3L, MFAP4, MFAP5, MFGE8, MGAT4A, MICAL1, MICAL3, MIR1257, MIR600, MIR600HG, MKRN4P, MLC1, MLLT1, MLNR, MMP25, MMP28, MMP7, MOCS2, MOGAT2, MON2, MORN1, MPO, MR1, MRE11, MRPS14,
MRPS30, MRPS31P5, MS4A12, MS4A2, MST1L, MT3, MTA1, MTCL2, MTHFR, MTMR1, MUC4, MVB12B, MYBPC1, MYCLP1, MYCNOS, MYL1, MYL10, MYO7A, MYOZ2, MYRF, MYT1, N4BP2L2, NAGLU, NALF2, NBEAL2,
NCAM1, NCBP1, NCF1, NCF1B, NCF1C, NCKAP1L, NCR3, NDRG2, NDST4, NECAB2, NENF, NEUROG2, NF1, NFATC1, NFATC2IP, NFE2, NFKB2, NHERF4, NHLH2, NID1, NKX2-1, NLGN4Y, NLRP1, NMUR1, NOS3,
NOTCH4, NPAS3, NPHS2, NR0B1, NR1I3, NR2E3, NR5A2, NRAP, NRG1, NRG2, NRIP2, NRXN2, NSUN5P1, NTRK1, NTRK2, NUP62CL, NXF3, NXPH4, OAS1, OCM2, OLIG2, ONECUT1, OPA3, OPRD1, OPRL1,
OPRM1, OR10C1, OR11A1, OR12D2, OR2J2, OR2W1, OR3A1, OR3A2, OR5I1, ORM1, OSBP2, OVCA2, P2RX6, PACC1, PAGE4, PAQR6, PARD6B, PART1, PARVB, PASK, PATJ, PAX8, PCBP2, PCDH7, PCDHA3,
PCDHA9, PCF11, PCLO, PCM1, PCSK5, PDCD6, PDE4B, PDE4DIP, PDLIM7, PDPN, PDPR, PDX1, PDZK1IP1, PEG3, PER2, PEX10, PFDN6, PGAP6, PGF, PGGHG, PGLYRP1, PHACTR1, PHF20, PHLDB1, PIGC,
PIK3IP1, PIK3R1, PKLR, PKNOX2, PKP3, PKP4, PLA2G2A, PLA2G4C, PLA2G5, PLAG1, PLCH1, PLEKHM1, PLLP, PLN, PLXNC1, PML, PMS2P1, PMS2P5, PMS2P6, PNMA2, PNMA8A, PNMT, PODNL1, POLDIP3, POLI,
POLR2J2, POLR2J3, POLR2J4, POLRMT, POU2F3, POU4F1, POU4F3, PPARD, PPFIA2, PPIAL4A, PPIAL4C, PPIAL4G, PPIEL, PPIG, PPIL6, PPP1R1A, PPP2CB, PPP2R1B, PPT2, PPT2-EGFL8, PPY2P, PRB1, PRDM10, PRDM12, PRH1,
PRH1-PRR4, PRH2, PRIM2, PRKAR1A, PRKCA, PRKCB, PRKCG, PRKCQ, PROM1, PRPF38B, PRR4, PRSS21, PRSS22, PRUNE1, PRUNE2, PSEN2, PSMD5, PTAFR, PTGDR2, PTGER3, PTGIS, PTGS1, PTGS2, PTP4A3, PTPRB,
PTPRD, PTPRH, PTPRN2, PTPRO, PVR, PVRIG, PYY2, QKI, QPRT, RAB11FIP3, RAB14, RAB22A, RAB40C, RABL2A, RABL2B, RAD17, RAD51B, RAD51D, RAD52, RAI2, RALGAPA1, RANBP1, RAP2A, RAPSN, RARB,
RARG, RASGRP2, RASSF8, RB1CC1, RBBP4P4, RBBP9, RBM8A, RECQL5, RFX2, RGN, RGS11, RGS12, RGS7, RHCG, RHD, RIMS3, RIN3, RMND5A, RNF39, RNH1, ROR1, ROR2, RPH3AL, RPL13, RPLP2,
RPS14, RPS6KA2, RPS8, RRAD, RREB1, RRP7A, RRP7BP, RS1, RSPH14, RTEL1, RTEL1-TNFRSF6B, RUNX1, RUNX1-IT1, RWDD2A, RWDD3, RXFP3, RXRB, RXRG, S100A13, S1PR1, SAMD9, SARDH, SBNO2, SCAPER, SCGB1D2,
SCN2A, SCN8A, SCNN1A, SCNN1B, SCNN1G, SCT, SDK2, SEC14L1P1, SELPLG, SEMA3B, SEMA3G, SEMA4G, SENP5, SEPT5-GP1BB, SERINC2, SERPINA1, SERPINA2, SERPINB9, SERPINF1, SEZ6L2, SFPQ, SFT2D3, SFTPC, SHC3, SHPK,
SIGLEC8, SIGLEC9, SIK3, SIKE1, SKAP2, SLC11A1, SLC12A4, SLC15A2, SLC15A3, SLC16A7, SLC17A9, SLC18A2, SLC19A1, SLC22A11, SLC22A6, SLC24A1, SLC25A37, SLC28A3, SLC30A10, SLC38A4, SLC48A1, SLC4A5, SLC4A8, SLC5A4, SLC5A5,
SLC7A1, SLC7A10, SLIT1, SLIT3, SMA4, SMARCA4, SMCP, SMG7-AS1, SMIM2, SNAPC4, SNCA, SNCAIP, SNCB, SNCG, SNORD68, SNRNP200, SNTB1, SNX19, SOCS1, SORBS1, SORT1, SP1, SP100, SP110, SPAG8,
SPATA6, SPOCK2, SPON1, SPPL2B, SPRR1A, SPRR2B, SPTB, SPTBN2, SRC, SRCAP, SRD5A2, SREK1IP1, SRP19, SRSF1, SRY, SSBP1, SSTR1, SSTR5, SSX2, SSX2B, ST3GAL6, ST6GALNAC2, ST8SIA5, STAR, STARD8,
STAT2, STAT3, STK17B, STMN2, STMN4, STS, STX3, STXBP5L, STXBP6, SULT2A1, SULT4A1, SURF1, SV2B, SWAP70, SYNE3, SYNGR3, SYT1, TAAR2, TAAR3P, TACR1, TADA2A, TAF13, TAF4, TAF6L, TAPBP,
TAS2R13, TAS2R3, TBC1D2, TBC1D22A, TBR1, TBX1, TBX21, TCEAL2, TCF20, TCF3, TCL6, TEDAR, TENM3, TENT5C, TEX14, TFAP2C, TFR2, TGIF2, TGM3, TGM4, THAP3, THAP9, THBD, THPO, THRA,
THSD1, TIMP3, TJP3, TK2, TKFC, TLE2, TLX2, TLX3, TM4SF4, TMCC1, TMEM151B, TMEM204, TMEM238L, TMEM259, TMPRSS4, TMX4, TNFRSF17, TNFRSF4, TNFRSF9, TNFSF10, TNFSF14, TNK1, TNKS, TNNC2, TNS1,
TP53I11, TP63, TPM2, TPSB2, TPT1P8, TRAF3IP3, TRAPPC9, TRDN, TRDV3, TREH, TRIM15, TRIM17, TRIM23, TRIM31, TRIM45, TRIP6, TRMO, TRPA1, TRPC3, TRPM4, TRPV1, TRPV2, TRPV4, TSGA10, TSHZ2,
TSPY13P, TSR3, TTC22, TTC39A, TTLL1, TTLL5, TUB, TUBB1, TUBB4A, TUBB4BP7, TXLNG, UBBP2, UBE2V2P3, UBE3B, UBQLN4, UBTD1, UGT1A8, UGT1A9, UPF3A, UPK3BL1, UROD, USH1C, USP22, USP9Y, UTF1,
UTRN, VAMP1, VAX2, VGF, VHL, VN1R1, VNN2, VPS13D, VPS53, VWA5A, VWF, WDR33, WDR59, WDR91, WFDC8, WHAMMP2, WHAMMP3, WIPF1, WIZ, WNK1, WNT11, WNT2, WNT6, WNT8B, WT1,
WWP1, XCL1, XCL2, XDH, XRCC4, XYLB, YME1L1, ZBED4, ZBTB22, ZCCHC4, ZDHHC11, ZDHHC11B, ZFPM2, ZIC3, ZIC4, ZKSCAN5, ZMYM6, ZMYND8, ZNF154, ZNF155, ZNF205-AS1, ZNF208, ZNF221, ZNF280D, ZNF286A,
ZNF3, ZNF334, ZNF33B, ZNF343, ZNF384, ZNF423, ZNF467, ZNF507, ZNF771, ZNF839, ZP2, ZRSR2P1, ZSCAN18, ZSCAN31, ZSCAN32, ZXDB

Compound: metronidazole
